Organism: Homo sapiens
Source: Enrichr library LINCS L1000 Chem Pert
Set type: genes differentially expressed after treatment with a drug or compound
Resource: https://clue.io/

Up-regulated or higher (113):
ACOT7, ACP5, ADAMTS1, ADH1B, ADIRF, ADO, ALCAM, ALDH1A3, ALDH5A1, AMFR, ANXA10, APOE, AQP9, C1orf54, CCL18, CCR1, CEACAM6, CEP70, CFH, CLDN10, COL5A2, CREG1, CRISP3, CYP1B1, DAB2,
DECR1, EDEM1, EGR1, EGR2, EID1, ENPP2, ENTPD1, FABP4, FHL1, FNDC3B, FOSB, G0S2, GALNT12, GALNT7, GGCT, GM2A, GPM6A, GPNMB, GPX3, GSTP1, HBB, HMGN5, HSD11B1, HSD17B4, IDS,
IFITM1, IL1RN, IL2RG, IL6ST, IL7R, ISG15, ITPR1, LAMP3, LDHB, LPXN, MAGEA12, MAGEA3, MAGEA6, MAN2B1, MAN2B2, MAOA, MCUR1, MGP, MMP19, NIBAN1, NLRP2, NTS, PALLD, PARP8, PCOLCE2,
PDE1A, PIGT, PLIN3, PPARG, PROS1, QSOX1, RAB25, RABGAP1L, RADX, RCAN1, REEP5, RHOQ, RHOV, RIDA, RRAGD, SCNN1A, SCPEP1, SDC2, SEPTIN8, SERPINI1, SFTPA2, SFTPB, SFTPC, SFTPD, SH3BGRL,
SLC39A8, SNX11, SORD, SPARC, SPINT1, SPINT2, STC1, TGFA, THBD, TUSC3, VAT1, VIM, WIF1

Down-regulated or lower (98):
- LAMA3 (laminin subunit alpha 3)
- EIF5 (eukaryotic translation initiation factor 5)
- XBP1 (X-box binding protein 1)
- HMOX1 (heme oxygenase 1)
- TLE1 (TLE family member 1, transcriptional corepressor)
- NRIP1 (nuclear receptor interacting protein 1)
- PNP (purine nucleoside phosphorylase)
- CHORDC1 (cysteine and histidine rich domain containing 1)
- SRP54 (signal recognition particle 54)
- CEMIP (cell migration inducing hyaluronidase 1)
- PLK1 (polo like kinase 1)
- IL32 (interleukin 32)
- ID2 (inhibitor of DNA binding 2)
- MARCKS (myristoylated alanine rich protein kinase C substrate)
- TOP2A (DNA topoisomerase II alpha)
- CCND1 (cyclin D1)
- SQLE (squalene epoxidase)
- ADM (adrenomedullin)
- HSPA6 (heat shock protein family A (Hsp70) member 6)
- TYMS (thymidylate synthetase)
- TSPYL5 (TSPY like 5)
- PCNA (proliferating cell nuclear antigen)
- CCL20 (C-C motif chemokine ligand 20)
- CEBPB (CCAAT enhancer binding protein beta)
- ADGRG6 (adhesion G protein-coupled receptor G6)
- SOX9 (SRY-box transcription factor 9)
- TXLNA (taxilin alpha)
- MAFF (MAF bZIP transcription factor F)
- FCGBP (Fc gamma binding protein)
- TUBB2A (tubulin beta 2A class IIa)
- ATP1B1 (ATPase Na+/K+ transporting subunit beta 1)
- PNN (pinin, desmosome associated protein)
- TBP (TATA-box binding protein)
- LAMB1 (laminin subunit beta 1)
- TUBB3 (tubulin beta 3 class III)
- CDC42EP3 (CDC42 effector protein 3)
- PTPRK (protein tyrosine phosphatase receptor type K)
- IFNGR1 (interferon gamma receptor 1)
- TAX1BP3 (Tax1 binding protein 3)
- CSE1L (chromosome segregation 1 like)
- RNPS1 (RNA binding protein with serine rich domain 1)
- PLCXD1 (phosphatidylinositol specific phospholipase C X domain containing 1)
- CDC20 (cell division cycle 20)
- LOC100505650
- LDLR (low density lipoprotein receptor)
- GLOD4 (glyoxalase domain containing 4)
- SMAD1 (SMAD family member 1)
- CDC42EP4 (CDC42 effector protein 4)
- PDE4B (phosphodiesterase 4B)
- LCN2 (lipocalin 2)
- JMJD6 (jumonji domain containing 6, arginine demethylase and lysine hydroxylase)
- NFKBIA (NFKB inhibitor alpha)
- SPTSSA (serine palmitoyltransferase small subunit A)
- DNAJA1 (DnaJ heat shock protein family (Hsp40) member A1)
- HSPA8 (heat shock protein family A (Hsp70) member 8)
- TGFBR2 (transforming growth factor beta receptor 2)
- HMGCS1 (3-hydroxy-3-methylglutaryl-CoA synthase 1)
- TCP1 (t-complex 1)
- KRT23 (keratin 23)
- ALDH1A1 (aldehyde dehydrogenase 1 family member A1)
- AZGP1 (alpha-2-glycoprotein 1, zinc-binding)
- KLK5 (kallikrein related peptidase 5)
- USP22 (ubiquitin specific peptidase 22)
- KRT14 (keratin 14)
- CLTC (clathrin heavy chain)
- JCHAIN (joining chain of multimeric IgA and IgM)
- TM4SF1 (transmembrane 4 L six family member 1)
- SIK1 (salt inducible kinase 1)
- AURKA (aurora kinase A)
- RRAGA (Ras related GTP binding A)
- ZFP36L2 (ZFP36 like 2 zinc finger CCCH-type)
- ERBB2 (erb-b2 receptor tyrosine kinase 2)
- ITGA6 (integrin subunit alpha 6)
- ID1 (inhibitor of DNA binding 1)
- LYZ (lysozyme)
- IDI1 (isopentenyl-diphosphate delta isomerase 1)
- NXN (nucleoredoxin)
- SLC38A2 (solute carrier family 38 member 2)
- HMGB2 (high mobility group box 2)
- CCNA2 (cyclin A2)
- TNFRSF10B (TNF receptor superfamily member 10b)
- NOP56 (NOP56 ribonucleoprotein)
- CALML5 (calmodulin like 5)
- RAE1 (ribonucleic acid export 1)
- AKR1B10 (aldo-keto reductase family 1 member B10)
- POU2AF1 (POU class 2 homeobox associating factor 1)
- CEBPA (CCAAT enhancer binding protein alpha)
- PARP2 (poly(ADP-ribose) polymerase 2)
- DCK (deoxycytidine kinase)
- EAPP (E2F associated phosphoprotein)
- TIMM9 (translocase of inner mitochondrial membrane 9)
- RHOBTB3 (Rho related BTB domain containing 3)
- CD24 (CD24 molecule)
- DNAJB1 (DnaJ heat shock protein family (Hsp40) member B1)
- ASS1 (argininosuccinate synthase 1)
- LTF (lactotransferrin)
- RNMT (RNA guanine-7 methyltransferase)
- TMEM97 (transmembrane protein 97)

Gene list: LJP006 HEPG2 24H-BMS-387032-10
